# Resminostat

Organism: Homo sapiens
Source: Enrichr library LINCS L1000 Chem Pert Consensus Sigs
Set type: genes differentially expressed after treatment with a drug or compound
Resource: https://maayanlab.cloud/sigcom-lincs/#/Download

Up-regulated or higher (248):
NEBL RAB11FIP1 DUSP6 HEY1 TUBA4A TUBB2B ISG15 OLFM4 TCN1 MT1X TM4SF4 NPC1 NAMPT FOXO4 TPPP3 EEF1A2 PDGFRA FKBP1B CLGN SERPINB5 TPD52 ANXA6 FGF13 PSAP KRT10
BTG1 AKR1B1 STMN2 AGTPBP1 CD55 POPDC3 CYFIP2 RAB29 TNNT1 AOX1 SGCE EDN3 TNC ARHGAP29 TUBB2A SALL2 STEAP1 BLVRB SPINK4 AKR1C1 OPHN1 CRABP2 PLAAT3 VNN1 STX2
OPN3 LTA4H COL1A1 CSRP1 CHST15 JPT1 PLPP2 SCNN1A CXCL5 HEBP1 CREG1 RAP1GAP CLCN3 CPS1 PRSS3 CHRDL1 CXCL2 SRD5A1 GULP1 TRIB2 GSTA4 C4BPA RIMS3 AKR1C2 F3
IFT27 GRN DYNLRB1 ADD3 TSPAN7 PDP1 MID1 JARID2 MKNK2 SGK1 NME7 DNAJC12 BLVRA ETFB GM2A METRN EZR ASRGL1 OLFM1 GPD1L SOX10 AP1S2 RGS2 LIMCH1 GPM6B
MLPH APOD SERPINB1 HPGD TFPI MMD FN1 ITM2C ZC2HC1A SRPX ATP6V1A PNMA2 ASAH1 ALDOC CAV1 CRP HSD17B2 SCGB2A2 UBE2L6 IMPA2 PFKFB3 LMCD1 RAP2A OXA1L CAV2
KRT81 G0S2 TMEM100 KHDRBS3 SYNM STC1 CXCL14 SLC1A1 PKIA CDH19 FCGBP ABCD3 TMSB15A FABP7 PHLDA1 SDCBP SERPINA5 HOMER1 FBLN5 ADGRG2 CRABP1 DYNLT3 PCMT1 EDNRB CFD
PLA2G2A SLPI PLS1 CYB5A KLF10 STX1A PID1 ANO10 GMFB AKR1B10 INSIG1 PRDX1 CXCL12 RRAGD SYT1 TM4SF1 ASPH PLAT GOLGA7 GPR137B TSPAN13 UCHL1 SERPINE2 PRKAR2B STX7
LIPA F2RL1 PFKM RCAN1 COA1 CPVL IER3 FYN LUM ATP1A1 SEMA3A NDRG1 SOX11 SPINK1 CXCL8 RABAC1 GRK5 LGMN TMEM45A IFI6 RECK SCPEP1 ATP5IF1 EPHX1 CHGB
CYP26B1 ANXA5 AKR1C3 FUT8 ABLIM1 ANK2 PTGDS RNFT2 PLP1 DPYSL2 LAPTM4B ITM2A STXBP1 CXCL1 LGALS1 MGST3 GLRX RTN2 CEBPB EGR3 PPP1CC MLF1 TMEM14A PDE6D GATM
NLGN4X AREG NRCAM CLIC4 PCDH9 SERPINB9 FRZB RBP1 LGALS4 TSC22D1 SULT1C2 SKAP2 CDKN1A CDKN1C PLIN2 ADH1B SAT1 WDTC1 VAT1 FSTL1 ALDH1A3 AKAP12 UGT2B15

Down-regulated or lower (247):
A2M, CYTIP, C1QBP, RPL10, GSPT1, HDGFL3, POLR2A, NNT, TRIM22, IGHMBP2, PSMB10, ADI1, SLC2A4RG, FAM193A, SPHK1, GATAD1, PFKL, LRP5, EIF1AY, ATF5, CCL8, RRBP1, ASPSCR1, NCLN, FAAP100,
PLP2, CCND2, CBFA2T3, QPRT, ESRP2, ARFGAP2, KRT13, TGFB1, GCLC, HBD, ECPAS, ABCC4, NCOR1, FGFR3, AZU1, HOXB6, DKC1, PDIA3, MICALL1, NSMAF, TP53, COL9A2, TGFB1I1, PRC1, MCM5,
ELF4, RRS1, DUS1L, BCLAF1, MCCC2, NEK3, SLC2A1, PILRB, FOXM1, PKD2, KMT2B, POSTN, SERPINH1, CXCL9, UPF1, FASN, DNAJC9, CSF2RB, HDGF, PPIF, MAP4K5, SREK1, FZD5, RCC1L, DLG5,
NCF4, ELANE, RAD51, LTF, PHACTR2, LMNB1, CCR7, MEPCE, SENP6, HGS, EOGT, ZNF512B, ADGRA3, DNAJC2, LRRC41, HMGB2, HLA-DQA1, COL4A5, KHNYN, TNFSF13, PMF1, MCM7, SMAD7, NOP2, PYCARD,
MRPL9, CXCL11, IDO1, AKT1, PCP4, NFE2, PCBD1, NIP7, CRTC3, RAD23B, TRMT61A, BRD8, MMP9, RBM38, MRPS35, MICAL2, CCNA2, RNF43, TEAD4, ACAT2, SIAH2, NUPR1, ALDH5A1, TRIP13, MYB,
CCL5, HOXB2, GADD45G, FNDC3B, CCNB2, AKAP8, CIZ1, U2AF2, CXCL13, UBXN6, EPCAM, PARVB, IRAK1, COBLL1, ST7, PIEZO1, SLC19A1, DEAF1, NOTCH1, DPP3, ZBED1, IL27RA, TIMELESS, KCNMB1, APOBEC3B,
SLC35F2, TLK1, KRT16, SMG5, HDDC2, GZMB, TTF2, JADE2, CXCL10, CCDC86, SH3TC1, MCM9, CDK2AP1, TYMS, RAD51AP1, POLA2, CLUH, COL18A1, PLBD1, LMNB2, P4HTM, SPARCL1, CKB, SORBS3, AVEN,
SUV39H1, RAB25, KEAP1, IVD, KANK1, TRIP6, SOCS1, COMT, HSPH1, CTPS1, ERAP2, SLC16A1, GREB1, SPAG7, XBP1, EXOC7, UFC1, FBXW4, ZNF282, MSRA, PCLAF, BRD4, KIF20A, GADD45A, MPO,
CNPY3, AUTS2, RCN1, MOK, PRPF8, LGALS2, DVL3, NXN, GRWD1, HACD1, ACYP2, FKBP11, ACTN1, CBS, DOCK10, KLHL21, MCM2, FRY, NMI, MSMB, RNF6, OGFOD3, NME4, PHF2, PPRC1,
DMD, RABEP2, MEIS2, PLOD2, TARP, CASD1, MUC16, TNS1, S100A2, MRPS2, COL4A2, LANCL2, PTBP1, COL4A6, OBSL1, FARP1, PDLIM7, SLC35D1, TJP2, ARHGAP1, SLC6A8, SLC7A1
